# CPC005 PC3 6H-doxorubicin hydrochloride-10.0

Organism: Homo sapiens
Source: Enrichr library LINCS L1000 Chem Pert
Set type: genes differentially expressed after treatment with a drug or compound
Resource: https://clue.io/

Up-regulated or higher (64):
ADCY9, AKAP13, ANGPT2, APBA3, APOC4, BAX, BCL6, C6orf62, CBLL1, CDC42, CDK10, CLDN18, CNGA1, CNOT8, CRY2, DIS3, DNASE2, DRD1, ECEL1, EPS8L2, FEN1, FUBP1, GBE1, GPRASP3, HSPA1L,
HSPB6, IDH2, IDH3G, IER3IP1, IFI44L, IGF2R, IGFALS, IGSF3, ITGA10, LAMC3, LMF2, MAP2K2, MAP4K1, MEIS3P1, MSX1, MTMR7, MYC, NAV2, NBR1, NCR3, NOX1, NR3C1, NR3C2, OGT, PATJ,
PGRMC1, PPP1R10, PROM1, PSG3, PTMA, RETREG2, RRN3, SEC61A2, SNTB2, TG, TGM2, TP53AIP1, ULK2, ZWILCH

Down-regulated or lower (188):
SLC25A14, EED, NEBL, EGFR, CLDN7, GALNT2, HNRNPAB, ABCC3, DAXX, ABCA6, YJU2, ANKRA2, CBFB, HDAC6, BNIP3L, AP3S2, AOC4P, ANXA5, ADAM22, EGFL6, RGS10, TDRD3, B4GALT1, AQP1, SH3BP5,
LDLRAD4, CARMIL1, BHLHE40, TP53BP1, GRM2, FLAD1, ICAM1, COL10A1, GNPDA1, FAM149B1, AMDHD2, ALX3, BTG3, RHOV, DNAL4, DCTD, GLYR1, NUP93, CAMK1G, KAT6A, JPT2, AHSP, IGFBP1, AKAP13, KIF14,
HOXA2, CTRL, NNT, FOXN1, RECK, AASS, NALF1, A1CF, TMCO1, ARIH2, ADAMTS7, ACTG1, TMEM109, SOX11, ZNF586, ARHGAP44, HBS1L, PSPH, SKIC2, FOXG1, ALDH3B2, AURKA, DENND1C, CD163, ARID5B,
SESN1, ABCD2, SQOR, ACADL, ATP11A, STAT5B, FZD3, CASP3, ECI2, HOXB8, XPNPEP1, GMPPA, RAD51C, GALNT11, ASIC2, GUCA2B, ANO10, NUS1P3, ATXN7L1, DMAC2L, DGKG, CYP27B1, RXYLT1, DIPK2B, IL13RA1,
JMJD6, DNAI2, CHRNG, CDK5RAP2, DARS1, ATP6V1E1, GAS2, AIP, ARL6IP1, ABCF1, FKSG49, ARID4B, CCR9, RAC2, ARHGEF40, CRISP3, GJB1, FGFR1, ADH5, ANGPTL2, CTF1, VAMP3, PHGDH, BBIP1, ABCG1,
DDX4, PAXBP1, CCHCR1, CTTN, FTCD, MVB12B, ARL4D, ELAC1, CD84, SMNDC1, EML3, BCAN, DOC2B, DEPDC1, PRC1, CCNT2, MAPKAPK2, RAB3GAP1, ACAA1, EHMT1, ANO2, CALU, CAT, KLHL21, DHX34,
FDFT1, CREB3L1, CCN2, GINS4, DDX31, CNOT4, HROB, NALF2, ABCA5, FAM153A, GOLGA2, HIF1AN, GABRA5, LIPA, FOXO1, HDGFL3, HS3ST1, FOXC2, ATP2B3, GUCA1A, AKR1B1, FUT3, KLF9, HSF1, CA4,
UTP25, CYLD, EDNRB, MAP2K5, AMACR, ATG9A, LPGAT1, HEG1, COPS8, CDC40, DNM1, AQP4, HNRNPH2
